Organism: Homo sapiens
Source: Enrichr library LINCS L1000 Chem Pert Consensus Sigs
Set type: genes differentially expressed after treatment with a drug or compound
Resource: https://maayanlab.cloud/sigcom-lincs/#/Download

Up-regulated or higher (246):
ABCB6, ABCC3, ABCC4, ABCG1, ACTB, ADAT1, ADIPOR2, AFP, AHNAK, AHNAK2, AHR, AHSG, AKR1B1, AKR1B10, ALDH1A1, ALDH3A1, ANGPT1, ANPEP, APOA2, APOB, APOH, ATP1A1, ATP2B1, ATP5MC2, ATXN7L3B,
AUTS2, BCAP31, BCAS3, BEX4, BMP4, BST2, CALU, CCL18, CCL22, CCL4, CD209, CD36, CD40, CD44, CD74, CD99, CDKN2C, CEACAM6, CEBPZ, CGRRF1, CHEK1, CHMP6, CLDN10, CLEC11A, CLGN,
COL7A1, COMP, COMT, COPA, COPS7A, COPZ2, COQ8A, COXFA4L2, CPNE1, CRIP2, CRISP3, CSF1, CST1, CST4, CTSA, CTSE, CTSS, CYFIP2, DCT, DDB2, DDX42, DEFB1, DEPP1, DLST, DMAC2L,
E2F2, EEF1A2, EHBP1, EIF3D, ERAP2, ETFB, F13A1, F5, FABP7, FCER2, FDXR, FGB, FGG, FLG, FLNA, FXYD2, G6PD, GABRE, GALNT14, GATM, GLDC, GNS, GPR183, GPX3, GRB7,
GSTA1, GSTP1, GTF3A, HLA-DRA, HLA-DRB1, HOXC4, HOXC6, HSPB1, HTN3, IARS2, IDH2, IGSF3, IL1R2, IRF4, IRS2, ITGB7, JADE2, KCNJ16, KRT8, KRT81, LAGE3, LAMA5, LAMB1, LARP1, LGALS3,
LSM6, LXN, LY75, LYPD1, MALL, MAOA, MAP2K7, MAPRE2, MAST4, MDH1, MDK, MEIS1, MGAM, MIA, MIF, MMD, MSLN, MXRA5, MYBL2, MYLK, MYO10, MYO5C, NAE1, NANOG, NBEA,
NFATC3, NME1, NOP56, NPIPB3, NPTX2, NQO1, NR4A2, NSG1, NT5DC2, NYNRIN, ODAM, P3H2, PAFAH1B1, PAK1, PBX1, PCSK1N, PDGFD, PDK4, PDLIM1, PEG10, PGC, PHLDA1, PIR, PITX1, PKM,
PLCXD1, PLTP, PLXNB2, POLB, PPFIBP2, PRAME, PRDX4, PRR11, PRSS21, PSCA, PSMD10, PSMF1, PTX3, PWP1, QPCT, RAB21, RBBP7, REG1A, RGN, RHOF, RNASE1, RPL10, RRP12, RSL1D1, RXYLT1,
SDC4, SERPINE2, SF3B3, SGCE, SIRPA, SLC16A4, SLC25A6, SLC39A14, SLC3A1, SLC4A4, SLC7A11, SLC7A7, SMOX, SNCA, SNRPB, SPINK2, SPINT2, SPP1, SSBP2, SST, STOM, SYBU, TAGLN2, TFAP2C, TIMM17B,
TIMP2, TIMP4, TKTL1, TM4SF20, TM4SF4, TMED3, TMEM230, TMX4, TNFAIP2, TNFRSF10B, TNFRSF1A, TREM1, TRIB3, TXNL4B, TYRP1, UBE2G2, UCHL1, UNG, VAMP8, VOPP1, XPNPEP2

Down-regulated or lower (244):
ABAT, ABCA8, ABL1, ACSL5, ADGRA3, ADI1, ALDH1A2, AMOTL2, ANKRD27, ANO1, ANO3, ANP32E, APOD, ARAP2, ARMCX1, ARPP21, AVL9, AZGP1, BAG2, BICD2, BRD2, BTG2, C1QB, CACNA2D2, CAP2,
CCN1, CCN2, CCSER2, CD53, CD8A, CDC20, CDH3, CDKN2A, CEACAM1, CELF2, CELSR2, CEP57, CHRDL1, CKS2, CLDN3, CLIC4, CLIC5, CLPX, CNN1, COL3A1, CPA3, CRABP1, CRY1, CSRP1, CST7,
CUX1, CX3CR1, CXCL12, CXCL13, CXCL9, DAXX, DCN, DDAH1, ECM2, EFHD1, EGR2, EGR3, EIF5A, ELOVL5, ESR1, ETS2, EVI2A, EXT1, FAM171A1, FHL1, FXYD5, FYB1, GABRP, GADD45A, GALNT2,
GALNT3, GBP1, GCLM, GEM, GOLGA8A, GPM6B, GPRC5A, GREB1, GTPBP8, GUCY1A1, GZMA, GZMK, HACD3, HNRNPL, HOMER1, HSPA2, ID1, ID2, ID3, ID4, IDI1, IFITM1, IFITM2, IFITM3, IFT25,
IGF1, IGFBP2, IL13RA2, IL7R, IQCE, IRS1, ISOC1, ITGB1, JCHAIN, KANK1, KCNS3, KIF5B, KLF13, KLHL21, LMO2, LSM5, LSR, LUM, LY96, MAP1A, MAPKAPK3, MBP, MED17, MET, MFAP3L,
MICB, MLPH, MMP7, MNAT1, MOAP1, MSRB2, MSX1, MTO1, MYB, MYBL1, MYOF, NEBL, NFIL3, NKX3-1, NOSIP, NOTCH1, NT5E, NTRK2, NUDT3, PANX1, PCLO, PDLIM3, PID1, PIP, PKP2,
PLA2G2A, PLAC8, PLEKHM1, PLIN2, PPARG, PPP1R15A, PPP3CB, PRDX2, PRF1, PROM1, PRPF18, PTGDS, PTGER4, PTN, PTPN3, PZP, RAB4A, RBM8A, RCAN1, RGS4, RGS5, RNASET2, RND3, RPP38, RPS6KA2,
RRAGA, S100A12, S100A8, SCG5, SCGB1D2, SCGB2A1, SCGB2A2, SCYL3, SEMA3C, SERINC5, SERPINA3, SERPINF1, SFRP4, SH3BGRL, SH3BP4, SHB, SIRT3, SIX1, SLC25A14, SLC25A46, SLC26A2, SLC35D1, SLC38A1, SLPI, SNAI2,
SNX7, SORBS1, SOX11, SPARCL1, SRD5A1, SRGN, ST3GAL5, SUB1, SUSD4, SYT1, TAC1, TACSTD2, TAGLN, TARP, TBC1D9B, TBX3, TCFL5, TFF3, TIAM1, TMEM123, TMEM158, TMEM45A, TOR1AIP1, TPSAB1, TPSB2,
TRH, TRIM22, TSPAN1, TTC39A, TUBB6, USP6NL, VEGFA, VNN1, WBP1L, WDR37, WFDC2, WFS1, YAP1, YPEL5, ZBTB18, ZCCHC24, ZIC1, ZNF395, ZNF423

Gene list: Vercirnon
